Gene set: Imiquimod (hydrochloride)_AsPC-1
Species: Homo sapiens
Database: Harmonizome dataset Tahoe Therapeutics Tahoe 100M Perturbation Atlas
Description: Imiquimod (hydrochloride) perturbation in AsPC-1 cell line (Tahoe Therapeutics)
Set type: drug perturbation
Association: gene-drug perturbation associations by differential expression of gene following drug perturbation
Measurement: gene expression by RNA-seq

Increased expression (100):
AKAP12, PLEC, FLNB, CORO1C, ITPRID2, MYH9, TPM3, SMAD3, VCL, ABTB2, SLMAP, UBA6, MBOAT2, RCOR1, ITGA2, PICALM, KCNK1, AHNAK, MCL1, SLC2A1, ERRFI1, GRB10, ITGA6, MAP4K4, UBC,
NCOR2, HSPA8, HAPSTR1, CTBP2, ANXA11, EEF2, ARRDC3, CCNL1, LAMC2, NCKAP1, TNIP1, DHFR, LMO7, RPL3, GLS2, MPRIP, SPTBN1, DSPP, ACTR3, ARHGAP42, CHD1, STK39, PDLIM5, CYP3A5, PPP1R15A,
KIAA0040, APLP2, KIRREL1, UACA, ZEB1, SEMA3B, NIBAN2, MSN, YWHAQ, PTPN12, SESTD1, SMG1, EEF1A1, BNIP3L, IGFBP3, RALB, SETX, BCAR3, SLC35F3, PPARD, ANO6, SKAP2, ASAP2, CAPRIN2, NCOA3,
KMT2C, TIPARP, RASA3, RAPH1, CHST11, DDX60L, EPHA2, KIF16B, CDHR2, CD46, FAT1, SERTAD2, GPRC5A, SLTM, ATP13A3, TCF7L2, DIAPH1, ADAM17, B4GALT5, EGFR, NOS1AP, SEPTIN9, AKAP13, LPGAT1, ADAM9

Decreased expression (100):
- TMSB10 (thymosin beta 10)
- ARPC1B (actin related protein 2/3 complex subunit 1B)
- VIM (vimentin)
- GAPDH (glyceraldehyde-3-phosphate dehydrogenase)
- S100A10 (S100 calcium binding protein A10)
- TPT1 (tumor protein, translationally-controlled 1)
- PTMA (prothymosin alpha)
- S100A6 (S100 calcium binding protein A6)
- ARPC1A (actin related protein 2/3 complex subunit 1A)
- RPL35A (ribosomal protein L35a)
- FTL (ferritin light chain)
- LAMB3 (laminin subunit beta 3)
- HSP90B1 (heat shock protein 90 beta family member 1)
- RPLP1 (ribosomal protein lateral stalk subunit P1)
- RPS8 (ribosomal protein S8)
- ACTG1 (actin gamma 1)
- RPL12 (ribosomal protein L12)
- RPL37A (ribosomal protein L37a)
- CD55 (CD55 molecule (Cromer blood group))
- PABPC1 (poly(A) binding protein cytoplasmic 1)
- EIF1 (eukaryotic translation initiation factor 1)
- ANXA2 (annexin A2)
- RPL34 (ribosomal protein L34)
- RPS3 (ribosomal protein S3)
- BAIAP2L1 (BAR/IMD domain containing adaptor protein 2 like 1)
- RPS6 (ribosomal protein S6)
- RPL31 (ribosomal protein L31)
- RPLP2 (ribosomal protein lateral stalk subunit P2)
- TXNRD1 (thioredoxin reductase 1)
- HMGA1 (high mobility group AT-hook 1)
- S100A11 (S100 calcium binding protein A11)
- RPS12 (ribosomal protein S12)
- S100A4 (S100 calcium binding protein A4)
- RPS27A (ribosomal protein S27a)
- RPS24 (ribosomal protein S24)
- POTEF (POTE ankyrin domain family member F)
- RPS20 (ribosomal protein S20)
- RPL11 (ribosomal protein L11)
- HSPA5 (heat shock protein family A (Hsp70) member 5)
- TAX1BP1 (Tax1 binding protein 1)
- RPS13 (ribosomal protein S13)
- RPL26 (ribosomal protein L26)
- RPS21 (ribosomal protein S21)
- EMP1 (epithelial membrane protein 1)
- ARL6IP1 (ARL6 interacting reticulophagy regulator 1)
- RPL37 (ribosomal protein L37)
- RPL8 (ribosomal protein L8)
- RPS19 (ribosomal protein S19)
- RPLP0 (ribosomal protein lateral stalk subunit P0)
- KLF6 (KLF transcription factor 6)
- RPS14 (ribosomal protein S14)
- RAB1A (RAB1A, member RAS oncogene family)
- RPL19 (ribosomal protein L19)
- GNAS (GNAS complex locus)
- MYL12B (myosin light chain 12B)
- RPL9 (ribosomal protein L9)
- SEPTIN7 (septin 7)
- RPL36A (ribosomal protein L36a)
- RPS29 (ribosomal protein S29)
- RPS27 (ribosomal protein S27)
- RPS23 (ribosomal protein S23)
- B2M (beta-2-microglobulin)
- RPL5 (ribosomal protein L5)
- RPL23 (ribosomal protein L23)
- RPL36 (ribosomal protein L36)
- SQSTM1 (sequestosome 1)
- IER3 (immediate early response 3)
- ASPH (aspartate beta-hydroxylase)
- RPL28 (ribosomal protein L28)
- RPS25 (ribosomal protein S25)
- PGK1 (phosphoglycerate kinase 1)
- PFN1 (profilin 1)
- RPL30 (ribosomal protein L30)
- SMURF1 (SMAD specific E3 ubiquitin protein ligase 1)
- HSP90AA1 (heat shock protein 90 alpha family class A member 1)
- SEM1 (SEM1 26S proteasome subunit)
- LY6E (lymphocyte antigen 6 family member E)
- SH3BGRL3 (SH3 domain binding glutamate rich protein like 3)
- RPS16 (ribosomal protein S16)
- FTH1 (ferritin heavy chain 1)
- RAB2A (RAB2A, member RAS oncogene family)
- RABGEF1 (RAB guanine nucleotide exchange factor 1)
- TAF1D (TATA-box binding protein associated factor, RNA polymerase I subunit D)
- SDC4 (syndecan 4)
- FBXO11 (F-box protein 11)
- MARCKS (myristoylated alanine rich protein kinase C substrate)
- VDAC1 (voltage dependent anion channel 1)
- LOC112694756 (uncharaterized LOC112694756)
- RPL32 (ribosomal protein L32)
- RPS28 (ribosomal protein S28)
- CSTB (cystatin B)
- NT5C3A (5'-nucleotidase, cytosolic IIIA)
- YWHAB (tyrosine 3-monooxygenase/tryptophan 5-monooxygenase activation protein beta)
- RPL27A (ribosomal protein L27a)
- KRT19 (keratin 19)
- SLC38A2 (solute carrier family 38 member 2)
- TMBIM1 (transmembrane BAX inhibitor motif containing 1)
- RACK1 (receptor for activated C kinase 1)
- SERPINE2 (serpin family E member 2)
- NOP58 (NOP58 ribonucleoprotein)
